# Expression In Quadriceps Muscle Of HSALR 20B Myotonic Dystrophy Mice GSE38962

Organism: Mus musculus
Source: Enrichr library HDSigDB Mouse 2021
Set type: gene signatures collected for Huntington's disease research
Resource: https://www.hdinhd.org/

Genes (1093):
Abat, Abca9, Abcb4, Abcb8, Abcf2, Abcg8, Abhd8, Abi2, Ablim2, Acaa2, Acadm, Acbd4, Acer3, Acin1, Acot7, Acrv1, Acsl6, Actc1, Actn2, Actn4, Actr1b, Actrt2, Acvr2a, Acy3, Adamts20,
Adamtsl5, Adcy6, Adgrd1, Adgrg4, Adi1, Adig, Adrb1, Aebp1, Aff4, Afmid, Agpat5, Ahdc1, Aig1, Aimp1, Akap1, Akap12, Akap6, Akr1a1, Aldh1l2, Aldh3b1, Alg14, Alox12, Amh, Amhr2, Anapc16,
Angpt1, Angptl1, Ank1, Ank3, Ankrd1, Ankrd23, Ankrd40, Ankrd42, Ankrd61, Ankzf1, Ano7, Anxa11, Anxa3, Aoc3, Ap1s1, Ap2a1, Ap4b1, Apcdd1, Apoc1, Apod, Apoe, Aqp11, Ar, Arap1, Arfgap2,
Arhgap44, Arhgef10l, Arih1, Arl3, Armh3, Armh4, Arpp19, Arpp21, Arrdc4, Arsj, Asap2, Asb13, Ascc1, Asf1a, Ash2l, Asic3, Asns, Asph, Atf3, Atf5, Atf7ip, Atic, Atp1a2, Atp1b2, Atp1b4,
Atp6v1g1, Atp9a, Atrip, Atxn2, Avil, Azin1, B2m, B4galt7, Bace2, Bbc3, Bcdin3d, Bcl2, Bcl7a, Bcorl1, Bdh2, Bet1, Bhmt2, Bin1, Birc5, Blmh, Bmp1, Bmper, Bnip3l, Bpi, Btbd9,
Btrc, C1galt1, C1qtnf1, C2, C2cd2, C2cd5, Cab39, Cabp1, Cacna2d3, Calca, Calm2, Calm3, Camk1d, Camk2d, Cat, Catsper2, Cav3, Cbfb, Cbln2, Cbr3, Ccdc124, Ccdc125, Ccdc171, Ccdc25, Ccdc60,
Ccdc88b, Ccl11, Ccl19, Ccl25, Ccne2, Ccr5, Cct3, Cd109, Cd177, Cd226, Cd248, Cd276, Cd300ld4, Cd8a, Cdc42ep5, Cdh8, Cdkl2, Cdkn1a, Cdkn2c, Cdnf, Ceacam16, Celf2, Cend1, Cenps, Cenpx,
Cept1, Cert1, Cfd, Cfl1, Chfr, Chic2, Chmp2a, Chp1, Chrna1, Chrng, Cib2, Cimap3, Cipc, Cirbp, Ckap5, Clcc1, Clcnkb, Clec16a, Clec4e, Clic3, Clip1, Clk2, Clk4, Clmp, Cln6,
Clu, Cma1, Cmbl, Cmtm3, Cmtm7, Cnn3, Cnot7, Cntnap2, Coa4, Col13a1, Col25a1, Col7a1, Commd2, Copb1, Copg1, Coprs, Cops7a, Coro1b, Cp, Cpa3, Cpd, Cpne2, Cpne8, Cpsf6, Crcp,
Creb3l2, Crip3, Crispld2, Cryz, Csf1, Csnk1d, Cstf3, Ctnna3, Ctsg, Cul4a, Cux2, Cxadr, Cxcl12, Cxcl14, Cyb5r3, Cyp20a1, Cyp2e1, Cytl1, Dapk2, Dapk3, Dcn, Dctn1, Dcxr, Ddit4l, Ddr1,
Dennd5b, Dennd6b, Denr, Depp1, Dgcr6, Dgkz, Dhdh, Diaph1, Dicer1, Dkk3, Dlgap2, Dlgap4, Dnaja1, Dnajb2, Dnajb5, Dnajc16, Dnajc18, Dnajc19, Dnase1l2, Dok5, Dpp8, Dpt, Drosha, Dtd1, Dusp11,
Dusp3, Dyrk1b, E2f6, Ebf2, Ecsit, Eda2r, Edn1, Egfr, Eif2s2, Eif3h, Eif4e3, Eif5a, Elavl4, Elk3, Elk4, Eln, Eloc, Elovl1, Elovl5, Enkur, Eno2, Entpd2, Epha7, Epn1, Epn2,
Eps15, Epyc, Ercc6l2, Erfe, Ergic1, Etfdh, Exd1, F2r, F2rl3, Fah, Fahd1, Fahd2a, Fam135a, Fam162a, Fam171b, Fam20b, Fam53b, Fam78a, Fam8a1, Fbl, Fbln1, Fbln2, Fbp2, Fbxl13, Fbxl5,
Fbxo27, Fbxo32, Fbxo8, Fcgrt, Fem1c, Fes, Fgd6, Fgf10, Fgf6, Fhl1, Fhod1, Fignl1, Fkbp1a, Fndc10l, Fndc3b, Fndc5, Fntb, Fosb, Foxp2, Frat2, Fundc1, Fzd1, Fzd5, Gab2, Galnt9,
Gas7, Gba2, Gbp2b, Gca, Gcat, Gch1, Gcnt2, Gdnf, Gdpd5, Get4, Ggta1, Gid4, Gldn, Gmpr2, Gnb1, Gng2, Golga2, Golga3, Golt1a, Golt1b, Gopc, Gorasp1, Gosr2, Gpatch11, Gpc3,
Gpr151, Gpx3, Grk5, Grn, Gsdmc4, Gsdme, Gsk3b, Gspt1, Gstm2, Gstm7, Gstp1, Gtf2f1, Gtf2ird1, Gtf3a, Gtf3c4, Gtpbp8, Gzmm, H2ac20, H2az1, H4c6, Habp4, Hagh, Hbegf, Hcn2, Hdac10,
Hdgf, Helb, Hexim1, Hfe, Hgs, Hhipl1, Hid1, Hk2, Hlx, Hmga1, Hnrnpa1, Hnrnph1, Hnrnpm, Hnrnpul1, Homer1, Hoxa1, Hoxc6, Hoxc9, Hoxd13, Hoxd8, Hpcal1, Hpn, Hr, Hs2st1, Hs3st1,
Hsd17b7, Hsd3b9, Hspa2, Hspb3, Hspb7, Hspb8, Htr3b, Htra1, Icmt, Idi2l, Ifit2, Ifitm1, Ift122, Ift20, Igf1, Igf2r, Igfbp2, Igfbp4, Igfbp5, Il10rb, Il13ra2, Il16, Il1rl1, Il33, Il4i1,
Impdh1, Inca1, Ino80, Inpp5f, Inppl1, Ints4, Irak2, Irf1, Irf5, Irf8, Irf9, Itga11, Itga5, Itgb1, Itgb4, Itgb5, Itk, Itpr2, Izumo1r, Jade1, Jak2, Junb, Kank1, Kcnab1, Kcnc1,
Kcnc4, Kcnf1, Kcnh2, Kcnip2, Kcnk13, Kcnk15, Kcnq2, Kcp, Kif22, Kiz, Klf5, Klhl15, Klhl23, Klhl30, Klhl34, Klk11, Klk8, Kmt5a, Kng2, Krabd3, Krt222, Krt39, Krt77, Krtap19-3, Krtap3-2,
Ksr1, Lamtor2, Lancl1, Lat, Ldb2, Ldb3, Leprotl1, Lgals3bp, Lgals6, Lgals9, Lgi2, Lhx5, Lifr, Lig1, Lipk, Lmcd1, Lmna, Lmod1, Lnx2, Lpar4, Lpar6, Lpin1, Lrp1, Lrp11, Lrrc24,
Lrrc49, Lrrn1, Lsg1, Lta4h, Ltbp4, Ltk, Lyar, Lzic, Mad2l1, Magix, Man2a2, Maneal, Map1b, Map1lc3b, Map2k5, Map3k7cl, Mapk1ip1l, Mapk3, Marcks, Mars1, Mat2a, Mau2, Mdga1, Mdh1, Mdh2,
Med31, Mef2c, Mettl1, Mfap5, Mff, Mfng, Mgll, Mgst1, Mgst2, Mical3, Mid1ip1, Mief2, Mif4gd, Mios, Mknk2, Mkrn2, Mlec, Mlf2, Mllt11, Mllt3, Mmd, Mmp9, Mon1a, Morn2, Morn3,
Mpg, Mpo, Mpp3, Mreg, Mrpl43, Mrpl45, Mrps12, Mrps5, Msantd3, Msrb3, Mt3, Mta3, Mtap, Mtdh, Mtif3, Mtmr3, Mturn, Musk, Mustn1, Mvb12b, Mvd, Mvp, Mxra8, Mybpc1, Myf6,
Myh1, Myh8, Myl4, Myo5a, Myom1, Myoz3, Mzt1, N4bp2l1, Naa25, Nae1, Nap1l1, Napb, Nav1, Ncam1, Ncbp3, Ncoa4, Ncoa6, Ndrg1, Nek3, Nek8, Neu2, Nfatc1, Nfatc2, Nfic, Ngfr,
Nid1, Nid2, Nin, Nipsnap1, Nipsnap3b, Nlrc3, Nme4, Nme5, Nme7, Nnmt, Nosip, Nox3, Nr1h2, Nr6a1, Nrap, Nsdhl, Nsmce2, Nsun5, Nt5c2, Ntrk2, Nudt10, Nudt15, Nudt16, Nudt18, Nudt4,
Nudt6, Nus1, Nusap1, Nxn, Oard1, Ociad1, Ociad2, Ogn, Oosp1, Opn1mw, Oprd1, Orc3, Osbpl10, Osbpl3, Osbpl6, Ostf1, Otor, Otub2, Otud7b, Ovgp1, P2rx6, P2ry14, P4ha2, Pacrg, Pacsin2,
Pank2, Panx1, Paqr7, Pbdc1, Pcbp3, Pcdhb19, Pcif1, Pclo, Pcmtd1, Pcsk1n, Pde4d, Pdia5, Pdlim2, Pdlim3, Pdxdc1, Peg3, Pemt, Per1, Pfkl, Pfkm, Pfkp, Pfn1, Pgap6, Pgm5, Pgpep1,
Phka1, Phlda3, Phykpl, Pi16, Pibf1, Pigo, Pigq, Pigw, Pitpnm2, Pitpnm3, Pitx3, Pkig, Pla1a, Pla2g10, Pla2g12a, Plac8, Plcd4, Plcg2, Plec, Plekha1, Plekha8, Plekhb1, Plekhf2, Pllp, Plp2,
Plvap, Plxna2, Pmp22, Pms2, Pnp, Podnl1, Pola2, Polh, Polk, Pomt1, Pop7, Popdc3, Por, Pou2f2, Pou4f1, Ppargc1b, Ppm1k, Ppm1m, Ppp1r11, Ppp1r14a, Ppp1r1a, Ppp1r1c, Ppp1r37, Ppp2r2b, Ppp2r5c,
Ppp4r1, Prelid1, Prkca, Prkcz, Prkg1, Prmt7, Prr13, Prrc1, Ptdss1, Ptpn14, Ptpn21, Ptprd, Ptpre, Ptx3, Pus1, Pycard, Rab3gap2, Rab3il1, Rab6a, Rac3, Rad52, Rai14, Rala, Ralgps2, Ramp2,
Ramp3, Rapgef1, Rarb, Rarres2, Rassf2, Rbbp7, Rbfox2, Rbm14, Rbm15, Rbm38, Rbm48, Rbm6, Rbmx, Recql5, Reep1, Reep5, Retreg1, Retsat, Rfx2, Rgcc, Rgmb, Rhbdl3, Rhobtb2, Rhoj, Riiad1,
Riok1, Ripk2, Rmdn1, Rmp64, Rnf138rt1, Rnf144a, Rnf182, Rnf40, Rnmt, Rom1, Rpl21, Rps19, Rps6ka3, Rras, Rrp12, Rrp8, Rs1, Rsph1, Rubcn, Rusc2, Rxfp1, Rxrg, S100a4, S1pr2, Samd9l,
Sap30, Saraf, Sars2, Sart1, Sash1, Sat1, Sbds, Scaf1, Scara5, Scarb2, Schip1, Scn3b, Scp2, Scrib, Sctr, Scube2, Sdad1, Sdf4, Sec16a, Sec23a, Sel1l, Selenoi, Sema3f, Septin8, Serbp1,
Serinc2, Serpine2, Serping1, Sertad4, Setd1a, Setd5, Sf3a1, Sf3b1, Sf3b2, Sfxn3, Sgcg, Sh3kbp1, Shbg, Shisa4, Shisa5, Sidt2, Sirpa, Six6, Skp1, Slbp, Slc10a4, Slc11a1, Slc12a1, Slc13a3, Slc16a6,
Slc16a8, Slc19a1, Slc1a1, Slc1a3, Slc23a3, Slc25a11, Slc25a33, Slc25a36, Slc2a9, Slc34a1, Slc34a3, Slc35b1, Slc35e4, Slc38a3, Slc39a12, Slc40a1, Slc44a1, Slc45a3, Slc46a3, Slc47a1, Slc4a4, Slc5a8, Slc6a2, Slc7a1, Slc7a6os,
Slco2a1, Slco2b1, Sln, Smad5, Smad9, Smc1b, Smco3, Smim3, Smtnl1, Smtnl2, Snai3, Sncg, Snd1, Snn, Snx13, Snx15, Sort1, Spag17, Spag5, Spata24, Spc24, Sprr2d, Spsb1, Spsb2, Sptssa,
Srpx2, Srrm2, Srsf3, Srxn1, St6gal2, St6galnac4, St8sia2, Stau2, Strc, Strn4, Styx, Sumf1, Sumo3, Syk, Sync, Syngr1, Synpo2, Synpo2l, Synpr, Syt9, Sytl2, Sytl3, Tab2, Taf12, Tal2,
Tas1r1, Tat, Tbc1d1, Tbc1d16, Tbc1d9, Tbcd, Tbx19, Tbx20, Tcea3, Tceal5, Tceal8, Tcf25, Tcf7l1, Tdrp, Tead4, Tekt1, Tet3, Tfdp2, Tfeb, Tfip11, Tgfb3, Tgfbr2, Thumpd3, Tiam1, Tiam2,
Timm10b, Timm17a, Timm21, Timm9, Timp1, Tinag, Tipin, Tjap1, Tle4, Tlr6, Tmem131, Tmem131l, Tmem132a, Tmem134, Tmem17, Tmem176a, Tmem203, Tmem33, Tmem38b, Tmem62, Tmem94, Tmem97, Tmod3, Tmpo, Tmtc1,
Tnfrsf12a, Tnfrsf19, Tnfrsf21, Tnip1, Tnpo2, Tom1l2, Top1, Topbp1, Tox3, Tpm1, Tpm3, Tpst1, Traf3, Tram2, Trappc13, Trim40, Trim45, Trim46, Trip12, Trip6, Trit1, Trpm8, Trub1, Trub2, Tspan14,
Tspan17, Tspyl1, Tsr2, Ttyh1, Tuba1a, Tuba4a, Tubb6, Tubg2, Twist1, Ubap2l, Ube4b, Ubfd1, Ubqln4, Ubtd2, Ubxn2a, Uchl1, Uck1, Uck2, Uggt1, Ugt2a2, Unc13b, Upp1, Ush1c, Usp13, Usp18,
Usp2, Usp20, Usp28, Usp30, Usp39, Usp4, Usp54, Usp8, Uvrag, Vamp1, Vegfc, Vgll4, Vim, Vipr2, Vkorc1l1, Vldlr, Vmp1, Vps37c, Vps45, Vti1a, Vwf, Wdr54, Wdr70, Whr1, Wipi1,
Wiz, Wnt11, Wnt4, Wsb2, Xirp1, Xrcc2, Ythdf2, Ywhaq, Zc3h13, Zc3h3, Zc3h6, Zcchc3, Zdhhc3, Zdhhc4, Zfp36l2, Zhx1, Zmynd10, Zxdc

Study: GSE38962
